# IRF1 OE MOUSE GSE6505 CREEDSID GENE 2076 DOWN

Organism: Mus musculus (genes given as human orthologs)
Source: ChEA3 benchmark signatures
Content: genes that go down after a single transcription factor is knocked out, knocked down or overexpressed (GEO study)

Genes (272):
STAT3 LOX DEGS1 LAPTM4B B2M MYLK GHR VEGFD ACTG1 IL33R CSTB RASA3 COL4A2 RPS28 FHL2 NPC2 CALU TIMP3 WLS DLG1 UNC50 LPAR1 DAP PTOV1 ANXA2
PRKACB BGN LLGL1 TMEM165 IGF2BP2 TMEM176A SQLE TGIF1 CITED2 SARAF GABARAP CCL7 F3 H1-0 SELENOT PTPN1 NPC1 S100A4 H1-2 RPS24 PISD HCFC1R1 SNAI2 SPARC SLC35B1
GABARAPL1 H3-3B CLPTM1 CYB5R3 COPB2 CCL2 NPDC1 MYL12B AP3S1 RPL10 AMOTL2 MYL12A PRDX4 GAS1 JUND TPM1 LAMP1 LAPTM4A RPS6 H2AC16 DYNLL1 CP MAP1LC3B PRNP BASP1
TPM4 LTBP2 ACTA2 RIN2 MPP1 LGALS3 UBB PHLDB2 HSP90B1 CTSA HK1 GRINA EID1 CEBPB SH3BGRL FTH1 RBP1 ATP6V0D1 TPT1 SUN2 NNT CTSD GBA1 S100A6 CLTC
RPL21 DSTN ITM2B SNAPIN ANXA6 LITAF UBC MYO10 AKIRIN2 PTPRS OGN LIMA1 GLMP AKR1A1 FBLN2 ATP6V0E1 FGF7 ATP5F1E ID3 CAPNS1 UGT1A10 ZNRD2 MCRIP1 ST3GAL1 APP
COL4A1 MMP14 CSF1 RPS2 CTNND1 FZD2 ITM2C PSMD1 MXD4 C3 SPP1 LPP NDUFA7 ERRFI1 SPTBN1 COL3A1 CD63 LGALS1 DLK1 AIMP1 CTSL DDAH2 RPS19 COL1A1 COL1A2
GAS6 PPP3CA KCTD10 ADD1 BTG1 CTNNB1 CORO1B AP3D1 ZFP36L1 LBP NUCB1 SOX4 SEM1 MBTPS1 OSMR COL8A1 RNASEK COL6A2 CTTN MT1A MARCKSL1 SEC61B PLK2 PSAP MAGED2
FGFR1 PCDHGA10 COL6A1 CTPS2 CACNB3 SLC12A2 CNN3 AEBP1 FLOT1 IFITM3 ATP6V0B MYADM SEC31A CST3 ANXA5 FDPS MAGED1 CPT1A GLIPR2 TMSB10 RSRP1 VCL CYP1B1 HNRNPH1 KDELR1
ITGB5 AGT PTX3 UGDH CDKN2C ATP6V1G1 SLPI SNX4 IDH1 RABAC1 F2R COL5A2 LRP1 SAR1A S100A11 GSN VMP1 CLK1 FSTL1 AHNAK PRKAR1A IL6ST YIPF1 TNC NEDD4
CEBPD SGK1 THBS1 CXCL5 RPL41 THBS2 ZFAND5 RTN4 TUBA1A DCN GDI1 HIF1A MORF4L2 CCNG2 PDGFRA LXN CTSB PTTG1IP PLPP1 AAMP NAXE PLPP3 LAMP2 IGF1R VCAN
EMB GRN TMEM160 CTDSP2 NAB2 PCOLCE PDPN ITGB1 APBB1IP GSTO1 CD164 MYH9 ATG12 ARHGDIB GAA MGP ADM BDNF PRMT1 SOD3 MATN2 CPE
